# 3d QND

Organism: Rattus norvegicus
Source: Enrichr library TG GATES 2020
Set type: genes differentially expressed in rat or human cells and tissues after a compound
Resource: https://toxico.nibiohn.go.jp/english/

Genes (81):
- ALDR5
- Apol7b-ps1 (apolipoprotein L7b, pseudogene 1)
- Apol9a (apolipoprotein L9a)
- BCL2A1A
- Bcl2l11 (Bcl2-like 11)
- C2h4orf33 (similar to human chromosome 4 open reading frame 33)
- Ca3 (carbonic anhydrase 3)
- Cebpz (CCAAT/enhancer binding protein zeta)
- Coro1a (coronin 1A)
- Crat (carnitine O-acetyltransferase)
- Crebrf (CREB3 regulatory factor)
- Ctcfl2 (CCCTC-binding factor like 2)
- Cyp1a1 (cytochrome P450, family 1, subfamily a, polypeptide 1)
- Cyp1a2 (cytochrome P450, family 1, subfamily a, polypeptide 2)
- Cyp26b1 (cytochrome P450, family 26, subfamily b, polypeptide 1)
- Efna1 (ephrin A1)
- Egr1 (early growth response 1)
- Ezr (ezrin)
- Fabp4 (fatty acid binding protein 4)
- GM38431
- Gpnmb (glycoprotein nmb)
- Gse1 (Gse1 coiled-coil protein)
- Herpud1 (homocysteine inducible ER protein with ubiquitin like domain 1)
- Hyls1 (HYLS1, centriolar and ciliogenesis associated)
- Ier5 (immediate early response 5)
- Ifi44l (interferon-induced protein 44-like)
- Igg-2a (gamma-2a immunoglobulin heavy chain)
- Il6r (interleukin 6 receptor)
- Inhbe (inhibin subunit beta E)
- Ip6k2 (inositol hexakisphosphate kinase 2)
- Irf2bp2 (interferon regulatory factor 2 binding protein 2)
- Isg15 (ISG15 ubiquitin-like modifier)
- Klf6 (KLF transcription factor 6)
- Lgals3bp (galectin 3 binding protein)
- LOC100912167 (uncharacterized LOC100912167)
- Lpin1 (lipin 1)
- Ltc4s (leukotriene C4 synthase)
- Lurap1l (leucine rich adaptor protein 1-like)
- Ly6e (lymphocyte antigen 6 family member E)
- Ly86 (lymphocyte antigen 86)
- Marveld1 (MARVEL domain containing 1)
- Mims1 (mitochondrial inner membrane scaffold 1)
- Mpped1 (metallophosphoesterase domain containing 1)
- Ms4a6a (membrane spanning 4-domains A6A)
- N4bp2l1 (NEDD4 binding protein 2-like 1)
- Nr0b2 (nuclear receptor subfamily 0, group B, member 2)
- Nr1d2 (nuclear receptor subfamily 1, group D, member 2)
- Nr1i3 (nuclear receptor subfamily 1, group I, member 3)
- Nupr1 (nuclear protein 1, transcriptional regulator)
- Pagr1 (Paxip1-associated glutamate-rich protein 1)
- Paqr8 (progestin and adipoQ receptor family member 8)
- Pbsn (probasin)
- Pde4b (phosphodiesterase 4B)
- Pip4p2 (phosphatidylinositol-4,5-bisphosphate 4-phosphatase 2)
- Pkdcc (protein kinase domain containing, cytoplasmic)
- Ppp1r10 (protein phosphatase 1, regulatory subunit 10)
- Pptc7 (protein phosphatase targeting COQ7)
- Proser2 (proline and serine rich 2)
- Ptgis (prostaglandin I2 synthase)
- R3hdm2 (R3H domain containing 2)
- Rasgef1b (RasGEF domain family, member 1B)
- Rcan1 (regulator of calcineurin 1)
- Rell1 (RELT-like 1)
- RT1-CE5 (RT1 class I, locus CE5)
- Rtl6 (retrotransposon Gag like 6)
- Rtp3 (receptor (chemosensory) transporter protein 3)
- Sephs2 (selenophosphate synthetase 2)
- Sh3bp5 (SH3-domain binding protein 5)
- Skil (SKI-like proto-oncogene)
- Slc15a3 (solute carrier family 15 member 3)
- Slc25a15 (solute carrier family 25 member 15)
- Slc25a25 (solute carrier family 25 member 25)
- Slco1a4 (solute carrier organic anion transporter family, member 1a4)
- Spin2b (spindlin family member 2B)
- Spring1 (SREBF pathway regulator in golgi 1)
- Stac3 (SH3 and cysteine rich domain 3)
- Tbx3 (T-box transcription factor 3)
- Tff3 (trefoil factor 3)
- Tle1 (TLE family member 1, transcriptional corepressor)
- Ugt2b34l1 (UDP glucuronosyltransferase 2 family, polypeptide B34 like 1)
- Zfp354a (zinc finger protein 354A)
